Organism: Homo sapiens
Source: Harmonizome dataset Carcinogenome Chemical Perturbation Carcinogenicity Signatures
Set type: small molecule perturbation
Association: gene-small molecule perturbation associations by differential expression of gene following small molecule perturbation
Measurement: gene expression by L1000 assay

Increased expression (670):
MCOLN1, TESK1, HEBP1, ADGRE5, BACE2, STIMATE, RRS1, SLC27A3, PPP1R13B, UBE2L6, PLP2, MEST, TIMP2, MSRA, TENT4A, PNKP, TMEM109, CIAO3, SHB, PLCB3, PAF1, NR1H2, PFKL, DNAJB2, CAPN1,
ETS1, FCHO1, HTRA1, MYBL2, FUT1, SOCS2, IL1B, TRAPPC6A, PTK2B, PLA2G4A, SMIM40, ISOC1, NVL, SIPA1L3, DPH2, EXD3, SH3BP5, GFOD1, NOTCH1, CPSF4, C2CD2, TCEA2, H2BC21, TERT, DYNLT3,
MYL9, CD200R1, CEBPD, GPC1, HPCAL1, CTSD, FZD1, LCN2, CCDC85B, MTFR1, GHR, BAD, LYN, LILRA4, ARNT2, IFT54, GSTZ1, HEMK2, STXBP2, FGFR2, PTP4A3, CBR3, NSDHL, FAM246A, HERC6,
IPO13, PRR15L, IFNAR1, TOMM40, COL4A1, PIK3CA, PTMS, XRCC3, DNMT3A, VAC14, ANO1, FAIM, DRAP1, ITFG1, NUCB1, ECH1, TSC22D3, GATD3, ERI3, SH3D19, DGCR6L, NFKBIB, RIPPLY2-CYB5R4, DFFA, LAGE3,
PCLO, HUNK, MEGF6, FLT4, PRKX, MYO1D, ARL4C, PAFAH1B3, TFAP2A, PLCH2, NPHS1, PTPRK, RNLS, GADD45A, TMEM156, RBKS, UBTD1, CLIC5, ZNF205, RFNG, UNC13A, TP53, TOMM34, ARHGAP8, ATP11B,
BIRC7, RTL10, MYCN, LSR, H1-10, ANGPTL2, MLLT11, WASHC5, PPDPF, CHAC1, NEU2, SQOR, CEMP1, TEX2, ADGRG1, PIGT, RSU1, ABHD4, GAS6, SFXN3, THOC6, WDTC1, ZNF768, SAMD14, LPAR3,
SEPTIN5, ACTL8, PALM, CCL2, MMP24OS, TDRD3, CYP2W1, CDK18, GRB7, MMP2, TBC1D31, PGAP4, ARMCX4, SPAG8, SPTBN2, ARHGEF16, CDC45, TRAPPC9, GNL1, OXCT1, IGFBP3, MTERF3, SYP, EML2, SPINT2,
HSPB1, FABP3, GNB5, LPAR2, CXCL2, ZNF358, HSFX2, PSMD9, MAGEA11, FBXW4, TRADD, DECR1, CSK, VEGFB, IKZF4, TSR3, SYNPO, LLGL2, TMEM214, KANK3, ATG2A, RUSF1, CCDC106, H1-2, FOXM1,
PRDM9, JAG2, NUCB2, SLC22A6, GRIK4, HTATSF1, INA, STAP2, CREG1, DCUN1D2, RIDA, AP2S1, PSME3IP1, CKMT1A, WDR62, RAC2, S100G, FAM234B, ADI1, PACSIN1, TRAPPC14, AJAP1, GPR32, AMDHD2, RTL8A,
BAX, GNB2, CALM3, STX4, MECR, TOP6BL, VRTN, CHST1, FOCAD, CLEC5A, NHERF2, EPN3, CPTP, HTR6, TUT1, MPC2, KCNH2, KL, CLPTM1, POLH, GABRB3, PWP2, GRHL2, ZNF155, CPLX3,
IFT57, HRAS, PLS3, ADRA2C, TMEM40, SCT, EPHX1, NPAS1, KIAA0930, RNF44, EML3, INTS8, GTF2F2, KRT3, GDI1, PGLYRP1, ISYNA1, BUB1B, CACNA2D2, DCTN1, CCNH, TBXA2R, PARG, IMPG2, ST18,
AP3B2, TMEM63A, HAO2, VPS28, RAPGEF1, RIN1, SF3A3, TRIM11, COL4A3, TBX1, ST3GAL5, MYH15, DDC, CRMP1, USP5, ARMCX5-GPRASP2, PTGS2, FGD1, RAI14, HMGA1, PAK4, OTUD7B, AURKB, HS3ST3A1, SOX18,
PDCL3, ARL2, SEC14L4, CBLN1, CDK4, GRAPL, DPY19L4, ELMO3, FKBP4, GJA8, ACO1, SDC1, CSTPP1, HGS, SUPT5H, WDR25, PSMB9, LRPAP1, POM121, MAMLD1, FGF5, GABRA3, ESM1, PRTN3, GIPC1,
C5AR2, ESRP1, PECAM1, PERP, H2AJ, VSX1, GBX2, MLLT3, TMEM212, HOXB3, RPS6KA6, ESRP2, BHMT2, IFT38, DPYSL3, FAM204A, TEX13A, TMPRSS3, DLGAP4, SLC6A3, TRO, SEMA4F, CRIM1, MORN1, GPR45,
MYCL, THAP4, LDOC1, ADRA2B, ZNF219, TASL, NMBR, KCNK10, PTTG1IP, ZNF514, SLC28A1, EHD2, RALA, ACADM, VAMP7, DMTF1, PPP4C, PSMB10, CAV1, PRKCI, ENTPD2, CXCR4, HPSE, KCNA10, RGPD1,
KCNAB3, BTC, ARMCX2, GDAP2, PSG4, RAB43, NBAS, PEDS1, FANCG, ARRB2, RIPK4, SLC25A1, ZNF385D, LRFN3, WDR7, CACNA1C, CORO1A, MMRN2, KATNB1, STUB1, EPS8L1, MCCC1, INTS1, TLE6, ACTN4,
PPFIA3, RAB21, ARL3, NOL3, SIX3, MARK4, RPE, DCAF13, NELL1, MAGEB3, SARM1, ADAM2, DENND2D, CTNND1, HMG20B, WDR46, EXT1, CYB561, TJP3, CXCL11, ITM2C, ZNF362, TAGLN3, SMU1, SOX2,
POLR2I, SYNJ2BP, PRMT8, CFAP298, ABCG4, SLC5A12, ADGRD2, GTF3A, KIF26B, ACKR3, TAS2R9, IMPACT, CD44, JCAD, DYNC1I1, SERGEF, CNOT3, GAS2L1, PDAP1, TP53TG5, RGCC, ZBTB22, HTR1E, SCMH1, PSMC5,
BCL11A, TLX1, SART1, ARL2BP, CNTNAP3B, SNCA, B4GALT2, CELSR2, ITGA5, CLDN7, TRIM15, FBXO7, CLEC10A, COL8A2, ARHGDIA, VAV3, MYBL1, YWHAZ, ARL15, AOC1, RUSC2, PTH2R, AGPAT2, NFKBIE, PTPRC,
TNNT3, DSCC1, GAA, IFT140, TBX6, ZNF395, PACS1, PTPRU, FUT5, RB1, PROCR, PHKG2, MMP15, NOC2L, PCDH17, SYNGAP1, BCO1, STK10, GHRH, ATF7, RIPOR1, AIPL1, CAMK1D, GPALPP1, GALT,
TAS2R16, CAV2, RHBDL1, UGT1A8, TBC1D30, TAF13, NACAD, FSCN2, NT5DC2, RBM42, RIMBP2, HRK, PRKRA, SDK2, CCRL2, NIPSNAP3B, WRNIP1, NTAN1, MYH9, PTPRF, PLAAT2, ADGRF1, GNG11, CDK5, PYCR1,
SPEG, TSPAN12, FRK, RNF19A, SLC27A6, ALK, CD47, RAB40B, SPTLC3, FJX1, TLX2, TCIRG1, NRP1, PHKA1, ERMAP, CHRNE, ZNF804A, ADAMTS13, SMARCB1, CRIPTO3, TRDMT1, ZMYM2, MGAT4B, SORBS1, SNX7,
SLC18A3, TUBAL3, CYSLTR1, PRSS16, CRX, A4GALT, STK16, GUK1, HCAR3, RANBP17, HR, RFX3, UCP1, P4HTM, DHCR7, MARK1, MOB3B, NKX6-1, TLR3, L1TD1, LAP3, CDIP1, NFIX, HOMER3, IGSF6,
ADIRF, COL4A2, CIB2, TRIM46, HLX, TRABD, MAZ, PICK1, CUX2, LAMP3, MTM1, WDR13, PDE5A, RUVBL1, CEP72, GNG12, TAB1, SLC29A2, SLC25A14, ZNF532, OCRL, DNAJC9, CDC42EP3, CDKL1, TMEM184B,
OTULINL, TRAPPC10, F11R, INO80B, NGB, HOXC10, GABRR1, PSENEN, SH2D3A, CCDC25, ULK1, SAE1, SPACA1, ADGRF5, ATP8B2, PXDN, BTG3, CWH43, CASP10, ANTKMT, PRKAR1B, RAD21L1, BCAM, THSD4, RUFY1,
NFU1, SLC34A1, MYH14, UPB1, GPR85, NR2F6, NOL10, KCNS3, CLDN14, SGCA, PELP1, PTH1R, PI4K2A, LMAN1L, EDN1, ERC2, POFUT2, OGDH, SNPH, IQCC, PPP1R14B, TLN2, GIPC2, WWC2, GSTA1,
DUOX1, BCAT2, MYO1F, SNAPC3, KCNF1, CLCN7, CCDC144A, RAB31, OR10H1, ZBED2, F8A2, HCN2, TIMM50, SCRN3, NOL6, TXNRD2, CSF3R, COPE, LHX6, DNAJC11

Decreased expression (359):
IER3, CDK7, PIK3R4, NFKBIA, MYC, TIMM9, FASTKD5, CDKN1B, TRIB1, DUSP6, GDF15, TWF2, KHDC4, NCK1, RFC2, SUV39H1, RPP38, YTHDF1, CASP3, ZBTB35, HERPUD1, TXLNA, SACM1L, FAT1, DHRS7,
CDPF1, TCERG1, ST6GALNAC2, PUF60, ID2, NUP62, NUP85, TATDN2, CD58, ZW10, DDIT4, KDM3A, PLEKHJ1, C2CD5, DNAJB1, HEATR1, TOP2A, MELK, AKAP8, EAPP, CDC20, ATMIN, ANKRD10, MAT2A, LBR,
JMJD6, TXNRD1, SPAG4, CEBPA, ZDHHC6, KEAP1, ATP1B1, CNDP2, RBM15B, CDK1, THAP11, TUBB6, GOLT1B, SLC35A1, TBPL1, ABL1, IER2, ADO, MRPS2, SLC19A2, TCTN1, RNF4, AARS1, INPP1, CAB39,
RBM15, CLTC, ZMIZ1, NRBF2, GLOD4, PRPF38B, SS18L2, B4GAT1, ABCF3, HOXA5, EGR1, PRDX1, ADNP, PPP2R3C, RNMT, TEFM, SNX11, RPS4Y1, TLE1, ZCCHC8, ZNF207, LRCH3, COG7, TRAF1, SESN1,
NISCH, IBTK, BLCAP, EIF5, LAMTOR3, ABT1, MKNK2, PLP1, HSD17B11, GGNBP2, BCL10, SRC, MKRN2, NIT1, RPL36AL, FZD7, MFAP1, PIP4K2B, SASH3, ZNHIT3, CEP76, PRKCD, CCNA2, ASDURF, ZBTB11,
SLC7A5, BIRC2, COPB1, PCNA, TARBP1, SMG8, CASC3, MEX3C, CWC25, CHERP, MED28, AURKA, SEC24B, VGLL4, ZNF318, RBM6, ZNF143, HLA-DMA, MSH6, SETD5, TDG, RABGEF1, RIOK2, ZDHHC7, RAB9A,
CANT1, TNFRSF10B, THUMPD1, SPRY2, LOC102724023, MAPK6, HMGCS1, MVP, MRFAP1L1, ANKRD17, MUL1, IP6K2, MAP3K4, SCAF8, FBXO34, ZNF586, FAM53C, VEZF1, RBM14-RBM4, JPT1, KBTBD2, CYP27A1, SNUPN, ZNF443, IGHMBP2,
FOSL1, SDF2, SEC16A, HMGCR, ASTE1, GTPBP8, CRBN, ARGLU1, CYTH1, WDR82, IST1, VAPA, PPP2R2A, ACOT9, NFKB1, VPS4B, YTHDF3, TMEM11, CLPX, SPOP, RNASE7, ZNF106, PHLPP1, PPP1R8, SPATA2,
IMPA1, ZFYVE16, G3BP1, SOX4, PPM1D, GRWD1, GNAS, SERPINF1, HMGXB4, RGS2, PRUNE1, BCL6, PUM1, SDHD, S100B, PLAGL2, TAF7, HSPA1A, SS18L1, ALG11, ARID4B, CHSY1, ADAMTS3, EIF4H, YTHDF2,
RAB22A, GTF2B, TNFAIP3, NRIP1, FAM193A, UTP20, SUZ12, ZNHIT6, SETX, DHX15, AAR2, MED13, SEC24A, ALG6, PLAT, NUP42, AFG3L2, TBC1D10C, BNIP3L, SSUH2, ZBTB24, RBM4B, KANSL2, ISG20L2, USP9X,
ZCCHC24, DCP2, UTP6, TTI2, ASAP1, VCPKMT, MGA, LPP, SPPL2A, UBE3C, SOX10, GOLPH3, CNIH1, UAP1, PUM2, TMEM39A, KMT5B, NPTN, HOMER1, HELZ, BAZ1A, MDN1, MRPL46, MED17, ABCA8,
IQGAP2, KDM5A, TM9SF2, ZZZ3, TRIAP1, CHL1, RBM12, SYNM, IPCEF1, CTR9, ARCN1, PGM1, LASP1, MAK16, HAPSTR1, CCT3, ZBED1, FNBP4, TMEM185B, MARCHF7, SIAH2, CSTF1, MT2A, TOMM70, DCPH1,
CCNB2, CAPN7, TGDS, MAGED1, WDR37, SETMAR, RBBP6, PSMC6, FAM222B, NELFA, SECISBP2L, SMNDC1, DCP1A, NACC2, ZNF761, URB2, BUD23, NUP153, CNN1, RAB7A, NOP14, SAR1B, KCNE4, MAD2L1BP, ADIPOR2,
EMC6, PCF11, ACTG2, C5, MPHOSPH10, SKIC2, SRP54, TASOR2, RBM4, GSPT2, TBC1D3G, ZNF184, RBM39, BRIX1, CRLF3, FRYL, RBM7, NOP56, FXYD1, MBIP, TOP2B, KRT76, TGIF1, ZNF280A, ATP6V1D,
TSC1, U2SURP, RNF34, NOP10, ZNF107, KIF2A, DNM1L, SRRD, EPM2AIP1

Gene set: CRCGN012_HEPG2_24H:C19
mitoxantrone 20.0 um perturbation at 24 h in HEPG2 (Carcinogenome)
